# CRCGN011_HEPG2_24H:H15

Organism: Homo sapiens
Source: Harmonizome dataset Carcinogenome Chemical Perturbation Carcinogenicity Signatures
Set type: small molecule perturbation
Association: gene-small molecule perturbation associations by differential expression of gene following small molecule perturbation
Measurement: gene expression by L1000 assay

malathion 5.3 um perturbation at 24 h in HEPG2 (Carcinogenome)

Increased expression (1000):
HERC6, ADRB2, PPARG, P4HTM, TBC1D10C, EDN1, OXCT1, SYNGR3, SLC25A13, CCL2, LOXL1, TAC4, NANOS3, POLD4, FPGS, WDR7, PARP1, RELB, CAPN1, GNAI1, MCOLN1, STAP2, MSRA, MLLT11, NFKBIE,
ETS1, RPL39L, STIMATE, BACE2, PTPN6, GFPT2, UBQLN2, CASP2, DNM1, BPHL, TATDN2, ADIPOQ, CDKN2A, C2CD2, CARMIL1, E2F2, ADGRE5, MEST, SH3BP5, BTK, OAS2, CSK, CCNA1, TRAPPC6A, TREM1,
FMO1, MMP2, ST3GAL5, PRUNE1, INPP4B, CASK, PRAF2, DHX29, TIMP2, GHR, BDKRB2, PTGS2, PLIN1, SNAI1, NFATC1, INSIG1, TLR4, KLHL21, KIT, VPS28, PLPP1, COL4A1, HOXA10, ABCC5, CBR3,
KIAA0040, SV2B, PDGFRB, EGR1, GLI1, RASGRP3, MEF2C, GPRC5B, ADPRH, PLP2, F13A1, TIAM1, ANGPTL2, FOXO4, TICAM1, UNC93B1, ZBP1, MAMLD1, USP19, DYRK3, NR3C1, OSMR, RSAD2, OMD, KLHL9,
JADE2, CLCN1, TRPA1, KCNK1, MUC1, TGFB3, COL6A1, PLEC, THBS2, PLK3, NOTCH1, KIFBP, THSD7A, CILP, SQOR, HERPUD1, PIK3R3, CNTLN, PRRX1, TNF, SGCB, DIP2C, SOX2, MTA2, CASQ1,
CWC25, ASPN, NFKB2, AQP7, GPR17, EID1, SENP2, ZNF671, ASMT, IFIT1, GPD1, GPR176, SH2B2, IGF1, GPR162, STAT2, ALDH1A3, MEPCE, PRKACG, FCHO1, BMP8B, COLQ, EPHB2, ANKH, THBS4,
GRM6, TMEM151B, PUS3, LRRC17, VCAN, OSGEPL1, PCOLCE, BCAS1, ATP1A2, PTGES, ECM2, BOP1, POLR2I, GABRD, PDPN, IFIT5, TIMP4, LPAR2, CNPY3, GSPT2, FBLN2, TRIM6-TRIM34, PIP4K2B, SCHIP1, GABRG2,
ZNF343, COL5A1, SVEP1, TMEM101, LYN, F8A2, OLFML2B, CYP26A1, LDB3, LEP, PRRG1, KIF26B, RTP4, INPP4A, FMNL1, BCL10, GLT8D2, PRICKLE3, ZNF286A, MOGAT3, ZCWPW1, CXCR4, MUC5AC, HOXC13, EVL,
IL36A, SPATA7, WNT7A, MYOZ3, CGRRF1, SH3GL2, PDE9A, SLFN12, SLC6A5, THAP11, AGPAT3, ADGRF1, UBE2H, NTRK3, HDGFL3, CBR1, DDX10, SCN4A, GRB10, DYNLT3, CYTH3, ALX3, DOLK, SFRP4, ANKRD10,
CD37, MMRN2, DUSP28, MATN4, SAMD4B, GSTZ1, GLI2, JAM2, ACVR2B, IRF5, GMIP, ATP13A1, DUSP4, EHMT1, PPFIA2, PGRMC1, HSD17B14, LAGE3, ZBTB35, LMCD1, EVX1, PCDHB11, JAG2, EMCN, LIMD1,
CD180, HTATIP2, ZNF85, PLPP6, CKMT2, DEFB126, S1PR1, GPC1, LIPE, SIGLEC15, SLC8B1, PRKCD, TRIM25, STOML1, B3GNT3, NEURL1, TWIST1, THRAP3, VAV1, HPCAL4, TRAF4, ZNF423, N4BP3, ADO, DBN1,
PTPRS, FGF18, MYO16, MARK2, LDHB, ZNF93, CBLN1, COPZ2, NTM, SIGLEC1, OGN, ODAD2, SCD5, PACS2, C3AR1, IL1RAPL1, A4GALT, BIK, HBB, NRIP2, HIP1, BTG2, SPTBN2, SNX19, GRIP2,
UAP1L1, BAMBI, ETV1, SAMD9, POU2F2, MBD5, TSLIG3A, MAFB, RFPL3, PLPPR4, CALCRL, SP140, PRKAG2, COL10A1, PLN, KCNAB1, SNCB, ZKSCAN3, CASP10, SCN1B, SLC30A4, ADGRF5, SPARCL1, TBPL1, ST20-MTHFS,
MAP4K2, ESR2, PPP3R1, EML1, PEX11A, CD209, PRKCG, CRX, ST7L, UCP3, LRRC15, BCL2, BTBD8, ELL, PEX12, NEUROD2, SCUBE2, MAP3K1, TLR3, FKBP6, DNM1L, ZNF227, KCNG1, NID2, RNF122,
CHRNA6, SECTM1, POU6F1, ANO1, LRFN3, PPP2R5B, LYVE1, COX7A1, TLN2, RPS6KA5, CCNG2, PGPEP1, HEMK2, TCEANC2, PMAIP1, FCRLB, ZNF180, SRPX, MSI1, ATP8B2, RPL36A, FBXO40, CASQ2, SIRT3, ADD2,
JCAD, LPL, MXRA5, MANEA, SEC14L5, UST, RFX3, ADAM8, MDM4, LOXL2, ARAP3, SIRT4, ACACB, RAPGEF1, TLR7, PLCG2, SYN2, KCNH8, INTS5, OASL, MDFI, SNX13, F8, EFCAB14, ZNF276,
KIAA0513, HS3ST2, STAT3, GDAP1L1, LIG4, PHKA1, ADGRD2, PSG11, PELI2, RNF144A, CD53, DCN, RLN2, GPR132, HSPA1A, CRKL, NEDD4, NMRK2, SLC6A7, TNMD, MBNL2, OR7A17, SSX2IP, RLN1, IFIT3,
GRIN2C, CSN1S1, PYGM, HTR1E, PDZRN3, CABP5, ANGEL1, MARCKS, TM7SF2, RIGI, RECK, PLXDC1, CLCN4, OMG, ABCB6, FOXH1, TMPRSS2, RNF208, UTY, LY6E, CD93, MOCS3, PLAAT3, CCR8, ATP6V1G2,
CTR9, IL13, TNFSF11, LAX1, SLC25A46, NIPSNAP3B, EEF1AKMT4-ECE2, NOTCH4, CHRNB1, IL4R, PRKAR2B, YIF1B, OR1G1, PECAM1, CMA1, DNAH2, DDX60, PDZD7, THTPA, PML, TRANK1, IL24, ATP6V1C1, NMU, KCNIP2,
PTPRT, IBSP, CSGALNACT1, PDE7B, CX3CR1, VRTN, CCDC30, SPTLC2, TNN, WNT10B, DYRK1B, CNPY3-GNMT, SLC22A13, LARP6, ADAMTSL4, MTA1, UNC5B, KLF3, SLC46A3, KCND2, NAP1L2, QTMAN, LGI2, LHFPL6, ASCC3,
GDF11, SNCAIP, ITGA9, SLC1A3, SLC12A4, CRISPLD2, NPIPB6, MYOZ1, FOLR2, HSF1, PYCR3, RNF141, RAB4A, ZNF506, SCRN3, ZNF552, KCNA3, PLEKHG6, DPF3, CACNA2D1, PPP2CA, MCC, INO80D, MAP1B, DEPTOR,
SMPDL3B, MYBPC1, ZNF79, ANKRD2, GOLGA6B, SIRT2, LPAR3, ULBP1, ELMO1, GPKOW, ZCCHC24, ZBED5, NYX, GJD3, ATF7, CCDC177, ADGRL4, CCDC28B, ADORA3, COQ8A, MMP11, AJAP1, ZNF510, IGFALS, NKX2-8,
OR2B6, COL1A1, ABCG4, RASSF9, HOXA1, MRPL17, AGRP, BRAF, CCN4, VTCN1, HERC5, CLDN16, SORBS3, POM121L2, STUM, TPPP, ACTN3, PLXDC2, ULK1, CD47, HEYL, ASIC4, ZNF253, PRDM14, DCLK1,
DRD4, SYNPO, CCKBR, MFGE8, ATP6V1D, OCA2, RPRD1A, GABRA1, COL11A1, FAM110D, DISC1, RWDD2B, BPIFA1, SATB1, ISYNA1, CNPY4, PIGU, GP6, ARAF, RAB31, TRIM68, PEAK1, TNIP1, DMTN, ULBP2,
RALYL, TNFRSF1B, SLC75A1, CHRM5, HBA1, FLRT1, BMP8A, CLSTN3, BACE1, DLL3, ZNF532, NT5M, SLCO3A1, CRTAC1, AQP6, GRIN2B, TEK, AFF2, HUNK, ADNP, IL5, ALPL, NALF1, PRDM5, IFI6,
LCN2, CBFA2T3, IL16, BBS10, CRK, LOC100652777, RRH, CSF1R, CEL, POT1, SPTBN4, CAND2, BCL3, ANKFY1, NTN3, TRPM6, KLHL24, OTC, COL14A1, IFIT2, TSHZ2, RB1, CATSPERH, SMC4, EXOSC4,
ARHGAP24, MYLK, DHRS9, ARMCX1, DUSP10, NOCT, GPRC5D, GPAA1, APPL2, ZNF816, ASH1L, SOCS3, PLCL2, ZNF132, WRNIP1, BTN1A1, SOX17, EBF2, TMEM209, CLIP3, SLCO2B1, TMEM212, ADAMTSL2, IL12A, CDKN2B,
KIF5C, TET3, MFAP3, FGD6, PORCN, CRTAP, SLC7A10, SIGIRR, ZNF365, MRPS33, FEZ2, CNOT4, MS4A5, IQSEC2, COL18A1, ZNF646, KCNA5, KIF5A, IGF1R, PFKFB1, BCAS4, NUAK1, TERF2, MYOG, DIO3,
INO80B, CDKN1C, OPCML, LOC124903372, MCPH1, DHRS12, ALS2CL, SLC14A2, F2R, PNMA8A, ATP1A3, ZC3H3, HPSE, TNS3, CADM3, ZFHX4, C1QL1, PROP1, MLLT1, TRPV5, MAPRE3, AMN, ABHD11, MRPL19, LRRC32,
NLGN4Y, OR7C2, EVA1B, THY1, MECOM, NPPA, GRIA4, SELPLG, KLHL35, BARX1, FHL5, PGAM2, GTF2IRD2B, CHRM2, CYTH4, BRS3, ABLIM3, USP6, PDGFRL, TACR1, EEF1A2, TAAR2, MFAP5, CHRNE, TASL,
CYB5R5, LMAN1L, ANGPT2, CPNE7, KCNC1, ADAM30, SLC16A7, AOC3, TXNL1, ARHGEF4, EXTL3, INHBC, KCNQ3, PARD6A, SLC35A3, TRHR, ZFPM2, FGF7, PRRG2, MPV17L-BMERB1, METTL18, PNRC1, ACE2, LRP6, ST6GAL1,
PRR14L, ZEB2, STXBP1, GTF2E2, MAPK10, NCOA2, ADGRG1, CABP1, CETP, CPT1A, SGCG, KCNA4, FBN1, TRIM21, TRPM4, KRT37, PLPPR1, NRN1, ELF4, PRKN, NFIX, PPP1R1A, ATRIP, CCDC71, GNL1,
MX1, OAS3, ELAVL3, SCAMP5, CEP41, MX2, BRSK2, BICC1, PPIL6, PTCH1, HERC3, NOX4, SYT1, ALKBH1, AKAP8L, AANAT, GFER, RPS5, CAB39, ADAMTS13, CLDN7, TUBA8, MFAP4, OTULINL, NPIPA6,
CD70, SIPA1, RBM22, TBX4, DOK3, SPON1, MISP, EDNRA, SLC8A2, ISG15, SIK2, ARAP1, L1TD1, CLEC4M, PRKG2, IRX4, DCUN1D4, COL5A2, ALKBH4, DEPP1, SKIL, PARP12, DOCK4, NSG2, SLC7A4,
RIMS1, TOM1L2, UPK1B, OTUD7B, ITGA7, GP9, CCDC6, TESPA1, TNFRSF13B, OR1D2, SLC5A7, SLC6A3, NXPH4, AGPAT4, GPR45, CACNA1B, IL10RB, TPM2, HLCS, UCN, ARPIN-AP3S2, MYH7, TBKBP1, TCF15, USP9Y,
NFIL3, PSMB4, GPR12, R3HDM1, ZNF354A, MEOX1, LATS1, PKNOX1, UNC13D, ARK2N, COQ8B, SMPD1, PRKCE, ZKSCAN8, FBXL18, MEF2D, SMARCD3, ZNF507, SAR1B, GSTT2B, APBA2, MMD, OR10H3, TRAIP, NKAIN1,
IFNA6, VNN2, DOK2, SLITRK2, ARHGAP45, NLRP2, SEMA3A, TEC, TNFRSF6B, SIGLEC5, JPH2, INHBB, TPM3, ZNF318, SCAMP2, HSPA1L, OR1A1, CD36, HRC, BPY2B, COL5A3, HEY2, TAS2R16, CCNF, HAP1,
SLC19A3, CNN2, IRAK3, CHN1, PLEKHH3, MINDY2, SIRT6, CA10, ZNF208, TNK1, FZD8, LYSET, FAM149A, IDH3G, KCNQ1, ZNF550, LILRA5, AICDA, SCYL3, AKAP3, RNASE12, PTCH2, GPR173, TCAP, NRL,
TBX6, ENOPH1, RPL3L, PHTF2, SLIT2, NOL4, KRT17, SLC25A40, ST8SIA4, SUGCT, SLC11A1, CBL, WNT7B, ZNF235, ACSM5, ADARB1, TRPM2, TNFSF9, TNFAIP1, PHF20L1, FAT4, ZNF660-ZNF197, CDH22, KIF21B, UBE2S,
CEND1, HRH3, SYNE3, SLC66A3, PIM2, PCDHA10, HABP2, SULT4A1, EFR3A, CTSK, CD200R1, FOXC1, NALF2, DIRAS2, TRIM16, CBX2, NOPCHAP1, VEZT, PTCD1, KCNK10, FRZB, VASH1, RASL12, TFAP4, ZNF154

Decreased expression (511):
USP6NL, BLMH, FBXL12, PIK3R4, ABL1, EZH2, ISOC1, NISCH, LOC124907782, RPIA, CD320, ITFG1, CDC45, TMEM50A, PROS1, ZDHHC6, ITGAE, CLPX, AGL, FIS1, FAIM, CDKN1B, PKIG, KDM3A, LAP3,
TLCD3A, DFFA, ACAA1, ZMIZ1, UBE3C, SLC5A6, NFKBIA, NLRP2B, TUBB6, PMM2, PGAM4, ACOT9, ANO10, EIF4EBP1, AKR7A2, GOLT1B, VAT1, WAPL, TIMM9, STAT1, TRIM13, TXNDC5, MCM3, PECR, ST6GALNAC2,
SKIC2, COG2, CETN3, TCTN1, CTSL, DHRS7, GFUS, LAPTM4A, CDC25B, CCDC92, FHL2, BMP4, LSM6, EXOSC8, MRPS16, HSD17B10, COG4, HMG20B, VKORC1, FOSL1, SLC35F2, CHUK, CXCL9, CERK, ELAVL1,
BNIP3L, HIF1A, UGDH, LSM5, FGFR4, B4GAT1, TMEM109, PGM1, PPWD1, LDHD, PLOD3, MRTO4, ELAC2, FAM168B, CDPF1, SEC61G, CD3D, MACF1, SPRY2, RFC2, UBL5, IGF2BP2, CD58, PIH1D1, CCNB2,
SAE1, CORO1A, SUCO, DDB1, PSMF1, REEP5, FASTKD5, CCNJ, TMEM123, PHKB, FBXO7, TMED10, STK25, BDH1, AKAP8, MREG, ANAPC10, USP1, FAH, KDM1A, KDELR2, JUN, ATP1A4, ARID5B, INTS3,
MMS19, BMS1, PEF1, PRPF31, ZC3H7A, YEATS4, CASC3, MALT1, G3BP1, CHMP1A, WDR11, APMAP, TP53BP1, AP3S1, HEATR3, FABP5, EIF2D, USP14, PPIP5K2, CEBPA, SMARCD2, DTYMK, HSPB1, KRT1, GOLGB1,
GGCT, WARS1, CDK5RAP1, PLOD1, DECR1, RPS6KA1, TES, DNAJC9, NCK1, GALE, TRAP1, AIMP1, ILKAP, CIAPIN1, PLIN2, UFM1, MICALL1, ARGLU1, SNRPC, HPD, ZNF432, DCTD, CST7, IFRD2, SPDEF,
HYAL2, NENF, PPP1R8, ERLIN1, GLOD4, BIRC5, TSPAN3, MAP3K6, NECAP2, P4HA1, BTAF1, RFNG, NUP107, ATOX1, HMGXB4, AZGP1, ARFGAP2, ERC2, CCS, LAMTOR5, TCEAL4, SMC3, KIF11, APOC1, DGCR8,
LPGAT1, NPDC1, ZNF562, SHOC2, HMOX1, TBP, NT5DC2, TOP2A, MYH9, EDEM1, CNPY2, CPB2, HNRNPR, SLK, ADGRG2, KCTD5, GBP1, ZNF518A, MRPL4, VAMP3, GMEB2, CIB1, SUPV3L1, PHKG2, ORC6,
PEX26, BECN1, YTHDF1, CENPS-CORT, P4HA2, PARN, NCSTN, TWF2, GBE1, COPZ1, PMS1, APOB, XPO4, C5, DDOST, CALML5, ARMH3, MRPS10, METTL22, OIP5, SPCS1, ELAPOR1, SYNGAP1, TAF11, LBR,
SHB, SSR1, RAD51AP1, SPAG4, KCTD13, TRAPPC2L, MTMR6, ZNF266, VCPKMT, PARG, TTC19, TM9SF2, APOH, DYNLT1, SLC31A1, MCRS1, TLK2, KDM5B, ABCC2, TASOR, ZFC3H1, CTNNAL1, SREK1, PCCB, SUZ12,
NCK2, YRDC, ZNF274, MCUB, TSEN2, GAA, SGSH, PHF10, CARD9, GOLGA4, HADH, FRS2, DNAJC8, GABARAPL2, VTA1, GAR1, AKR7A3, BSDC1, APH1A, MVP, TRIOBP, FKBP14, CHD1, MED4, ARFGAP3,
LCK, PFDN1, UTP6, MYDGF, CFAP20, PSMC3IP, GGH, NEMF, CKLF-CMTM1, PCID2, POLR2K, MYO10, CTSC, NUP153, TIMM44, TOMM22, APOC3, ERH, IST1, CBFB, TMEM45A, IL32, ANXA7, UBE2C, CHI3L1,
ARAP2, SMARCA4, PSMD9, SPC25, RNF5, PMCH, NAXD, PPIB, PCP4, CD2, LINC02762, SNX6, PDCD2, ENTPD6, RNF43, RALA, ABCE1, GNA11, GATB, SACM1L, GZMK, SND1, PYROXD1, HNRNPA1, TASP1,
ATG4B, JARID2, LOC124905557, PES1, BRD7, SUV39H1, AMBP, ICE1, ITK, CRLF1, CBY1, DAG1, RHOC, DHX35, UQCR10, IGFBP1, SH3BGRL3, ECT2, CCL20, PCM1, OFD1, SPOCK2, XPO6, DEK, PRPSAP1,
GCH1, ACP6, FGF20, LZTR1, RPP40, CEP43, TENT4A, DHX15, MAD2L1, ATG14, MRPL18, PTPRC, ABCD3, HOOK1, NDEL1, TRMT11, NDUFB8, TBC1D4, ACYP1, EFHD2, ENO1, CASP7, MED28, MANBA, PUM3,
YBX3, CASP3, U2SURP, SEC61B, HNRNPM, PON2, CAPZB, TMEM208, DKK4, MZT2B, RNF128, JOSD1, PEBP1, DNAJC10, RAB13, SERPIND1, GTPBP4, GHITM, BORA, TMED1, EML4, SRPK1, SFI1, SPTAN1, MPHOSPH6,
ACOT7, SHCBP1, DPM1, RANGRF, GINS3, FAM20B, SPG11, OTUD3, PTTG1IP, NPTN, MLPH, TMEM254, STOML2, SMCO4, DYNC1LI2, PHB1, SLAMF8, DDX19A, RECQL, CMPK1, RALY, CD8A, STX16, TMX1, RYK,
CCT7, CENPX, ITGB7, ANAPC1, PRP4K, CRYBG1, AHCTF1, ABT1, DHX40, GET3, MRAS, ITIH2, WRAP73, MYO19, SEC24B, WSB1, PSMG1, MYO1F, HLA-G, NELFB, ATP1B1, RBFA, RALGAPA1, HNRNPH3, SDC4,
SELENOW, VPS26A, SDF2L1, YME1L1, UBE2V2, FGG, ATP8A1, CERS6, PLS1, ETHE1, RTCB, TNPO1, CSTPP1, INSIG2, DNAJC3, HSPE1, NUCKS1, SCML1, CENPU, ATF3, SKP1, SLC25A32, GINS2, EIF4H, TFB1M,
VRK2, HNRNPAB, FNBP4, SMURF2, CARM1, ABCB1, CLCC1, CDC37, EIF3A, HINT1, B4GALT3
